Organism: Mus musculus
Source: Enrichr library HDSigDB Mouse 2021
Set type: gene signatures collected for Huntington's disease research
Resource: https://www.hdinhd.org/

Genes (121):
- Abat (4-aminobutyrate aminotransferase)
- Abcg2 (ATP binding cassette subfamily G member 2 (Junior blood group))
- Ablim2 (actin-binding LIM protein 2)
- Ablim3 (actin binding LIM protein family, member 3)
- Alkbh1 (alkB homolog 1, histone H2A dioxygenase)
- Anapc7 (anaphase promoting complex subunit 7)
- Arpc1a (actin related protein 2/3 complex, subunit 1A)
- Arpc1b (actin related protein 2/3 complex, subunit 1B)
- Awat2 (acyl-CoA wax alcohol acyltransferase 2)
- Ccdc13 (coiled-coil domain containing 13)
- Ccdc40 (coiled-coil domain containing 40)
- Chid1 (chitinase domain containing 1)
- Coq4 (coenzyme Q4)
- Cox7a1 (cytochrome c oxidase subunit 7A1)
- Cox7a2 (cytochrome c oxidase subunit 7A2)
- Cox7a2l (cytochrome c oxidase subunit 7A2 like)
- Cript (cysteine-rich PDZ-binding protein)
- Cry2 (cryptochrome circadian regulator 2)
- Ctr9 (CTR9 homolog, Paf1/RNA polymerase II complex component)
- Ctrb1 (chymotrypsinogen B1)
- Dao (D-amino acid oxidase)
- Ddc (dopa decarboxylase)
- Ddo (D-aspartate oxidase)
- Dgki (diacylglycerol kinase, iota)
- Dgkz (diacylglycerol kinase zeta)
- Dhrs11 (dehydrogenase/reductase 11)
- Dipk2a (divergent protein kinase domain 2A)
- Dnal1 (dynein, axonemal, light chain 1)
- Dusp26 (dual specificity phosphatase 26)
- Dusp3 (dual specificity phosphatase 3 (vaccinia virus phosphatase VH1-related))
- Eif3f (eukaryotic translation initiation factor 3, subunit F)
- Elp2 (elongator acetyltransferase complex subunit 2)
- Exosc2 (exosome component 2)
- Faim (Fas apoptotic inhibitory molecule)
- Fzd1 (frizzled class receptor 1)
- Fzd2 (frizzled class receptor 2)
- Fzd7 (frizzled class receptor 7)
- Gcdh (glutaryl-Coenzyme A dehydrogenase)
- Gen1 (GEN1, Holliday junction 5' flap endonuclease)
- Ggact (gamma-glutamylamine cyclotransferase)
- Gltp (glycolipid transfer protein)
- Gpcpd1 (glycerophosphocholine phosphodiesterase 1)
- Gtf2a2 (general transcription factor II A, 2)
- H2ac21 (H2A clustered histone 21)
- Hes1 (hes family bHLH transcription factor 1)
- Hes6 (hairy and enhancer of split 6)
- Hgd (homogentisate 1, 2-dioxygenase)
- Hpd (4-hydroxyphenylpyruvic acid dioxygenase)
- Hpgd (hydroxyprostaglandin dehydrogenase 15 (NAD))
- Ift54 (intraflagellar transport 54)
- Ift56 (intraflagellar transport 56)
- Igsf9 (immunoglobulin superfamily, member 9)
- Igsf9b (immunoglobulin superfamily, member 9B)
- Jagn1 (jagunal vesicle mediated transporter 1)
- Kcnk18 (potassium channel, subfamily K, member 18)
- Lig3 (ligase III, DNA, ATP-dependent)
- Mcph1 (microcephaly, primary autosomal recessive 1)
- Mogat1 (monoacylglycerol O-acyltransferase 1)
- Mogat2 (monoacylglycerol O-acyltransferase 2)
- Morn3 (MORN repeat containing 3)
- Morn5 (MORN repeat containing 5)
- Naxe (NAD(P)HX epimerase)
- Nkx2-1 (NK2 homeobox 1)
- Nkx2-4 (NK2 homeobox 4)
- Nphs1 (nephrosis 1, nephrin)
- Nphs2 (nephrosis 2, podocin)
- Nr4a1 (nuclear receptor subfamily 4, group A, member 1)
- Nr4a2 (nuclear receptor subfamily 4, group A, member 2)
- Nr4a3 (nuclear receptor subfamily 4, group A, member 3)
- Pglyrp1 (peptidoglycan recognition protein 1)
- Pglyrp2 (peptidoglycan recognition protein 2)
- Pglyrp3 (peptidoglycan recognition protein 3)
- Pglyrp4 (peptidoglycan recognition protein 4)
- Phpt1 (phosphohistidine phosphatase 1)
- Picalm (phosphatidylinositol binding clathrin assembly protein)
- Pip5k1a (phosphatidylinositol-4-phosphate 5-kinase, type 1 alpha)
- Piwil1 (piwi-like RNA-mediated gene silencing 1)
- Piwil2 (piwi-like RNA-mediated gene silencing 2)
- Piwil4 (piwi-like RNA-mediated gene silencing 4)
- Poc1a (POC1 centriolar protein A)
- Poc1b (POC1 centriolar protein B)
- Psmc4 (proteasome (prosome, macropain) 26S subunit, ATPase, 4)
- Rala (Ras like proto-oncogene A)
- Ralb (Ras like proto-oncogene B)
- Rap1gap2 (RAP1 GTPase activating protein 2)
- Rem1 (rad and gem related GTP binding protein 1)
- Rnf11 (ring finger protein 11)
- Rps11 (ribosomal protein S11)
- Rrad (Ras-related associated with diabetes)
- Rsph1 (radial spoke head 1 homolog (Chlamydomonas))
- Sars2 (seryl-aminoacyl-tRNA synthetase 2)
- Sema5a (sema domain, seven thrombospondin repeats (type 1 and type 1-like), transmembrane domain (TM) and short cytoplasmic domain, (semaphorin) 5A)
- Sema5b (sema domain, seven thrombospondin repeats (type 1 and type 1-like), transmembrane domain (TM) and short cytoplasmic domain, (semaphorin) 5B)
- Serpini1 (serine (or cysteine) peptidase inhibitor, clade I, member 1)
- Sestd1 (SEC14 and spectrin domains 1)
- Slc18a1 (solute carrier family 18 (vesicular monoamine), member 1)
- Slc18a2 (solute carrier family 18 (vesicular monoamine), member 2)
- Slc35d1 (solute carrier family 35 (UDP-glucuronic acid/UDP-N-acetylgalactosamine dual transporter), member D1)
- Slc35d2 (solute carrier family 35, member D2)
- Slc3a1 (solute carrier family 3, member 1)
- Snap91 (synaptosomal-associated protein 91)
- Srek1 (splicing regulatory glutamine/lysine-rich protein 1)
- Srsf11 (serine and arginine-rich splicing factor 11)
- Srsf3 (serine and arginine-rich splicing factor 3)
- Srsf7 (serine and arginine-rich splicing factor 7)
- Sult1e1 (sulfotransferase family 1E, member 1)
- Sult4a1 (sulfotransferase family 4A, member 1)
- Tango2 (transport and golgi organization 2)
- Tardbp (TAR DNA binding protein)
- Tbcel (tubulin folding cofactor E-like)
- Tbxas1 (thromboxane A synthase 1, platelet)
- Tdg (thymine DNA glycosylase)
- Tekt1 (tektin 1)
- Tmed4 (transmembrane p24 trafficking protein 4)
- Trmu (tRNA 5-methylaminomethyl-2-thiouridylate methyltransferase)
- Ttc36 (tetratricopeptide repeat domain 36)
- Ugt2a3 (UDP glucuronosyltransferase 2 family, polypeptide A3)
- Wwox (WW domain-containing oxidoreductase)
- Xrcc1 (X-ray repair complementing 1)
- Yjefn3 (YjeF N-terminal domain containing 3)
- Zdhhc6 (zinc finger, DHHC domain containing 6)

Set: Genes Up-Regulated In Expression In Drosophila S2 Line Encoding Toxic Repeat-Containing dsRNA GSE42910
Study: GSE42910
